Set: CRCGN011_HEPG2_24H:I18
Species: Homo sapiens
Database: Harmonizome dataset Carcinogenome Chemical Perturbation Carcinogenicity Signatures
Description: 4,8-dihydroxy-2-quinolinecarboxylic acid 0.64 um perturbation at 24 h in HEPG2 (Carcinogenome)
Set type: small molecule perturbation
Association: gene-small molecule perturbation associations by differential expression of gene following small molecule perturbation
Measurement: gene expression by L1000 assay

Increased expression (26):
- CYCS (cytochrome c, somatic)
- CARMIL1 (capping protein regulator and myosin 1 linker 1)
- CSK (C-terminal Src kinase)
- NMU (neuromedin U)
- PRR15L (proline rich 15 like)
- LCN2 (lipocalin 2)
- CHMP6 (charged multivesicular body protein 6)
- PPARG (peroxisome proliferator activated receptor gamma)
- PEX11A (peroxisomal biogenesis factor 11 alpha)
- SSBP2 (single stranded DNA binding protein 2)
- SOCS2 (suppressor of cytokine signaling 2)
- PRKCH (protein kinase C eta)
- RNF167 (ring finger protein 167)
- MELK (maternal embryonic leucine zipper kinase)
- GPATCH8 (G-patch domain containing 8)
- IKZF1 (IKAROS family zinc finger 1)
- GPER1 (G protein-coupled estrogen receptor 1)
- BZW2 (basic leucine zipper and W2 domains 2)
- KLHL9 (kelch like family member 9)
- E2F5 (E2F transcription factor 5)
- TAB2 (TGF-beta activated kinase 1 (MAP3K7) binding protein 2)
- TNFSF4 (TNF superfamily member 4)
- CRABP1 (cellular retinoic acid binding protein 1)
- TUBD1 (tubulin delta 1)
- ZNF711 (ZFX family zinc finger ZNF711)
- SPCS1 (signal peptidase complex subunit 1)

Decreased expression (24):
- LDHD (lactate dehydrogenase D)
- ZNF586 (zinc finger protein 586)
- SCAND1 (SCAN domain containing 1)
- IARS2 (isoleucyl-tRNA synthetase 2, mitochondrial)
- CCNB2 (cyclin B2)
- TLCD3A (TLC domain containing 3A)
- GDF15 (growth differentiation factor 15)
- YTHDF1 (YTH N6-methyladenosine RNA binding protein F1)
- RPS5 (ribosomal protein S5)
- ZNF134 (zinc finger protein 134)
- FBXL12 (F-box and leucine rich repeat protein 12)
- USP22 (ubiquitin specific peptidase 22)
- GNA11 (G protein subunit alpha 11)
- LSM5 (LSM5 homolog, U6 small nuclear RNA and mRNA degradation associated)
- POP7 (POP7 ribonuclease P/MRP subunit)
- ZNF211 (zinc finger protein 211)
- ZNF551 (zinc finger protein 551)
- NPDC1 (neural proliferation, differentiation and control 1)
- TNFRSF25 (TNF receptor superfamily member 25)
- HLA-DMA (major histocompatibility complex, class II, DM alpha)
- LGR4 (leucine rich repeat containing G protein-coupled receptor 4)
- DNAJB6 (DnaJ heat shock protein family (Hsp40) member B6)
- DOK2 (docking protein 2)
- PLPP1 (phospholipid phosphatase 1)
